Organism: Homo sapiens
Source: Enrichr library Drug Perturbations from GEO 2014
Set type: genes differentially expressed after treatment with a drug or compound
Resource: http://www.ncbi.nlm.nih.gov/geo/

Up-regulated or higher (526):
ABAT, ABCC11, ABCC12, ABHD6, ACAD11, ACO1, ACOT1, ACOT4, ACOT6, ACSM3, ACTRT3, ADA, ADGRV1, ADRA2A, ADSS1, AFF3, AGR2, AGR3, AIFM2, AJUBA, AK3, AKR1B10, ALDOB, ALOX15B, AMIGO1,
ANG, ANKRD22, ANKRD6, ANXA1, AOPEP, AP4S1, APOL8, APOLD1, ARG2, ARHGAP26, ARHGEF28, ARHGEF4, ARL3, ARMCX3, ARMCX4, ARNT2, ARSJ, AS3MT, ASB13, ASB9, ASF1A, ATP11B, ATP1A4, ATP6V1B1, ATP8B2,
AUTS2, AZGP1, B3GALNT2, B3GNT5, BACE2, BEX4, BIRC3, BPIFA4P, BPIFB1, BRAF, BRINP2, BRINP3, BRMS1L, C1orf53, C1RL, C2CD4A, CA12, CAAP1, CAMK2B, CAMK2D, CCDC22, CCDC69, CCL2, CCNG1, CD302,
CDC50B, CDKN2A, CDKN3, CEBPD, CFL2, CHCHD7, CHDH, CHGA, CHKA, CHN1, CHPT1, CIBAR1, CLDN23, CLEC7A, CLGN, CLPB, CNTN3, COCH, COL12A1, COL16A1, COL9A3, COTL1, CPE, CPVL, CRABP2,
CRACR2A, CRYL1, CST1, CST2, CST4, CTSH, CXCL1, CXCL14, CXCL8, CYB5R2, CYP2U1, CYP4B1, CYP4X1, CYSLTR1, CYSTM1, CYTH3, DAZAP2, DCAF4, DCUN1D3, DHCR7, DIO1, DIPK1A, DISP2, DKK1, DMD,
DMKN, DNAJC5G, DNAL1, DORIP1, DPY19L1, DPYSL3, DSCAM-AS1, DSE, DYNLT3, ECHDC2, ECHDC3, EFS, EGLN1, EGLN3, ELOVL6, EMP1, ENPP5, ENTPD3, EPHX1, ERVMER34-1, ESD, EXT1, F2RL1, FABP5, FADS1,
FADS2, FAM120C, FAM135A, FAM216A, FAM50B, FAM85A, FBLN5, FBXO32, FIGN, FLJ20444, FMO5, FMOD, FOSL2, FOXD1, FRAS1, FRK, FRMD3, FSCN1, FSTL1, FUCA2, FYB2, FZD6, FZD8, GALC, GALNT12,
GALNT4, GASK1B, GDF15, GFRA1, GGT7, GLS, GLS2, GLUL, GNMT, GOLM1, GPATCH2L, GPC5, GPX8, GRAMD2A, GRAMD2B, GREB1, GUSB, H2AJ, HIPK2, HMGB3P30, HMGCS2, HOPX, HOXB13, HOXB6, HS3ST3B1,
HSPA1L, HSPB8, HTATIP2, HYCC1, IDH1-AS1, IFNGR1, IFT74, IGFBP4, IL1RN, IL22RA1, IL6R, INAVA, INHBB, INSIG1, IQGAP2, IRGC, ITM2A, JDP2, KANK1, KCNQ5, KCTD11, KIF26A, KLHL13, KLHL5, KLK12,
KMT2A, KREMEN1, KYNU, LARP6, LCN2, LDHB, LINC00667, LOC100288985, LOC100505633, LOC100505880, LOC100507516, LOC100510224, LOC100996579, LOC145837, LOC150051, LOC158402, LOC284801, LOC285941, LOC645513, LOC729680, LOXL1-AS1, LOXL4, LRG1, LTB, LTF,
MAGEH1, MAN1A1, MAP2K6, MAP3K8, MAPT, MAPT-AS1, MARCHF8, MAT1A, MATN2, MBNL3, MCOLN2, MCTP2, MDP1, ME1, MERTK, MESP1, MEST, METTL3, MGC16275, MGP, MICA, MID1, MID1IP1, MOCOS, MPPED2,
MR1, MSX2, MUCL1, MX2, MXRA7, MYBL1, MYH10, N4BP3, NAP1L2, NDRG2, NDRG4, NDST4, NFIA, NFKBIA, NFU1, NIBAN1, NMB, NMT2, NMU, NNT, NOSTRIN, NPC2, NRXN3, NSUN7, NTN1,
NUDT6, NUDT7, OAT, OPTN, OSMR, OSR2, P2RY10, PAG1, PAM, PAPSS2, PARVB, PCDHB14, PCDHB6, PCGF5, PCNX4, PCSK1N, PDE12, PDE8A, PDLIM3, PDLIM4, PEG10, PGBD1, PGM1, PGR, PHEX,
PHYH, PIP, PIP4P2, PIR, PITX1, PKIG, PLA2G2A, PLAAT2, PLAAT3, PLAAT4, PLBD1, PLGRKT, PLIN2, PLOD2, PLPP6, PLS3, PLXDC2, PM20D2, PNMT, PNPLA3, PNRC1, PPP1R1A, PPP1R3C, PPP1R3E, PREX1,
PRKAR2A, PRKAR2B, PRKCH, PRRT3-AS1, PSCA, PSD3, PSMB8, PSMB9, PTER, PTGER4, PTGS1, PXK, QKI, RAB31, RAB38, RAB8B, RAI2, RANBP6, RASSF5, RBP1, RDH10, RHOBTB1, RHOD, RIGI, RNASE4,
RNF125, RNF145, RPL13, RPL31, RRAGD, RRAS2, RWDD2A, S100A8, SALL2, SAMD13, SAMHD1, SAMTOR, SAV1, SCCPDH, SCD, SCGB1D2, SCGB2A1, SCGB2A2, SCGN, SCML1, SCP2, SCPEP1, SDC2, SDR16C5, SERP2,
SERPINA1, SERPINA3, SERPINA5, SERPINE2, SERTAD4, SETD3, SFTPA2, SGCB, SGCE, SGK3, SGPP1, SHISA4, SIGMAR1, SIMC1, SIX1, SKAP2, SLAIN1, SLC16A3, SLC18B1, SLC1A1, SLC1A6, SLC23A1, SLC25A16, SLC25A21, SLC25A43,
SLC26A2, SLC38A6, SLC39A8, SLC40A1, SLC44A1, SLC44A3, SLC44A5, SLC6A14, SLC7A5, SLC9A6, SLPI, SMCO4, SNHG20, SNPH, SNX10, SNX29P2, SNX7, SOAT1, SORBS2, SOX9, SPAG4, SPON2, SRARP, SRPX, STARD4,
STC2, STEAP3, STK17A, STOX2, SUSD1, SYNPO2L, TACSTD2, TARP, TCEA3, TCEAL8, TCN1, TEX14, TEX9, TFPI2, TGFA, TH, THBS1, THRSP, THSD4, TIMP1, TIMP2, TLCD2, TMED7-TICAM2, TMEM125, TMEM64,
TMPRSS3, TMTC1, TNFAIP2, TNFAIP8, TNFSF15, TP53I3, TPD52L1, TPRG1, TRAF3, TRGC2, TRIM6, TRIP6, TSPAN3, TSPAN6, TSPAN8, TTC17, UBA6, UBE2J1, UBE3D, UGT1A1, UGT1A3, UGT1A6, UGT8, UNC5B, USP45,
UTRN, VEPH1, VLDLR, VSIG2, WASHC2C, YAP1, ZBTB41, ZCCHC24, ZDHHC2, ZFP641, ZFP81, ZFP82, ZNF114, ZNF22, ZNF225, ZNF233, ZNF350, ZNF37BP, ZNF415, ZNF512, ZNF626, ZNF658, ZNF710, ZNF75A, ZNF853,
ZNHIT2

Down-regulated or lower (670):
TRAPPC12, MICAL2, DCLK1, SERTAD2, LINC00317, PXMP4, IGFBP3, SLCO3A1, KIF13B, HLA-DQB1, ZSCAN20, TNIK, PPP1R14C, GAREM1, DDX3X, DIDO1, TCEANC, KANK1, PRPH, TMEM267, UBN2, MS4A4A, ITGB4, COX15, LINC00470,
MLLT11, SERPINI1, PCOLCE-AS1, SOX6, CYTIP, CCDC124, GALNT7, ACKR5, UBE2W, SERPINB9P1, SNAI1, SLC1A2, PSG1, TTC27, NISCH, GYPB, INSM1, SLC17A4, FAM178B, PHYHIPL, DPYSL5, TEKTL1, PRRC2C, HAUS6, TREML4,
HS6ST3, ST3GAL5, FHL2, RP11-298P3.3, CTTNBP2, TRIB2, DOCK10, HIF3A, GHR, CEACAM7, TWIST1, ECM1, ATP2B4, RETREG1, LOC100289632, CDC23, IRF6, PDE4B, NLRP9, RUBCNL, SPCS2, DENND4A, H3-3B, KMT2D, LRRC26,
NLGN4X, TGM3, UTP20, CAMK1G, HSD11B2, LGALS3BP, LOC389834, CTU1, MYO10, ZNF141, FMO4, SOX2, LOC284898, CHD2, SH3GL1P2, EVL, SIGLEC6, GALNT6, APOC3, CELP, CASK, MIA3, APP, OSBPL10, NOS1,
TENT5C, CAMKK1, ADAM1A, TMEM144, PARVA, LINC01561, ZDHHC8BP, PBRM1, PRKCQ, MGC15885, TRIM2, GOSR2, CEACAM3, UNC13C, CELF2, ENAH, RAPGEF5, GPRC5B, CXorf58, RPL37A, LINC01963, ASB1, TMEM150C, CAPN13, PKLR,
TTLL5, SH3TC1, CADM1, SLK, ANKRD20A5P, IFITM1, DCUN1D5, 6330549D23RIK, LMCD1, NRAP, POLRMTP1, TLE4, PIM3, FLRT3, GGT2P, KLRG2, CACNG4, PLK2, TRPM6, TANC1, SCD5, AK7, SLITRK6, MAPK8IP2, LCE1E,
KCNAB1, ANKRD13C, FAM120A, ATP9B, SIGLEC17P, RTTN, RAB11FIP1, CDK12, TMEM169, TMEM119, MGAT4A, ITPR3, ACSBG1, NBL1, TRPS1, DCLRE1C, KLHL14, GRIN1, KCND2, PMEPA1, INSR, CCDC50, EMC1, PRKXP1, CPEB2,
LINC00668, KCNJ3, JPH3, SYNM, LCA5L, NUDT3, LENEP, VPS37A, TFDP2, YPEL2, PSMD9, MTCL2, CYP2B7P, DUSP4, CXCR4, SSBP2, LOC100129282, NR1D2, TPD52, SYNDIG1, TRAF4, KCNJ6, SLF2, DLX1, TRIM14,
HOXA7, PDCD6, CDSN, KIAA0232, EAF2, LOC646268, RORA, LOC90499, LOC115110, TESPA1, CLSPN, MXRA8, OR10C1, LINC00622, ANKRD39, SH3PXD2A, UBR2, TTLL1, CEP97, TTC39C, MRPS30, FAR2P1, PPP2CA, PBX1, GPA33,
KCNMA1, MTURN, ARID1B, BOD1L1, CBARP, MAP1B, SACK1B, SNU13, KCNMB1, LMO4, DDX3Y, LOC154761, TNKS, SELENOP, BCL11B, NIPA1, ZNF652, BRINP1, PTPRG, H2BC21, ARL4C, RALGAPA2, ASIC1, GSTM3, SMARCC1,
POU2F1, CLCN3, CFAP47, C5orf24, AGTPBP1, OR6A2, ATP10B, GARIN4, SPRY4, CTLA4, LINC00459, C20orf204, RHBDL3, ANKRD20A13P, TTC28-AS1, MAP3K2, MBD2, UBE2QL1, SUSD4, NOX3, OGG1, RRN3P3, APCDD1, OLFR366, ANK2,
SIK3, NAP1L1, PRLR, CCNYL1, CDC42EP3, IQCB1, TMEM158, UGT3A1, KCNMB4, SLIT2, TOR1AIP2, TAPT1, BCO2, KAT6A, PLAT, HELLS, ABLIM1, ITGAV, SFTPC, FLJ38379, PABIR3, SCUBE3, SRC, KLHL29, HRH2,
CBR4, SYT1, PTHLH, CHRND, ACSL6, RHOB, IDS, PAQR8, SHBG, FAR2, ACOX3, LOC100288310, ZBED11, MOS, CGNL1, ANKRD20A11P, UBE2G2, CAPRIN1, MYLIP, ZNF704, LOC100506942, LPGAT1, COL4A4, SLC7A8, USP32,
TNFRSF10A, LRP2, GPR161, PHKA1, USP37, ACAP2, CEMIP, AMOTL1, ACSL3, GPR15LG, KIF16B, PSG3, CNIH3, CES5A, F7, PRKCE, CRIPAK, GPER1, CDIN1, PARP8, DNAJC18, SMIM12, ADGRL3, MEDAG, TLE1,
FBXL20, LOC100133583, TMCC3, MED17, NPY6RP, ODAM, DNAJC1, TIMP3, PPP1R1B, ELK3, KCNJ5, PON3, ZNF804A, ADGRL2, FCAR, ZC3H13, KLF5, PLEKHG4B, ELF4, CTSK, AHRR, SPTAN1, INPP5D, FGD3, PPP1R37,
EFHC1, SCP2D1-AS1, RASGRF2, TRIM67, FUT6, OSBPL2, ATXN1, FXYD5, JPH2, LMO7, CEACAM6, STK35, SCN5A, TTLL13, IL23R, LOC100510507, GCA, ID1, KMT2A, SH3BGRL, SLC25A48, GPNMB, LOC401320, LOC440944, SHISA2,
GPR37, SUSD2, TRAK1, NANOS1, WDFY3, NCALD, LRRN1, UHMK1, DAPK1, NLRP1, U2SURP, ADAMTS17, FOXO6, EPB41L2, LOC646214, UVSSA, HDAC4, PLXNA3, WASF2, GUCY1A2, RAD51B, GMPS, FRMD6, LOC100130581, CLSTN2,
SCARA3, LINC00612, GNG4, NGEF, ZCCHC2, FCGR1BP, CCDC82, GOLGB1, DYRK2, LOC100506162, TXNIP, LOC100131347, ZFP804A, FIBIN, ARHGAP32, CNTNAP2, NHS, CDC14B, FGFR1, MFAP5, HIVEP1, GFM1, KLC4, PROKR2, PLK3,
HMOX1, LOC100507009, GYG2, COL22A1, NSD3, ST3GAL3, ANO1, FHAD1, EPHA3, CMTM2, WDR76, ZNF295-AS1, MS4A5, SKIL, SLX4IP, HHIPL2, ACVR2B, WIPF3, PER3, KRT80, ZMAT4, LMO3, SSTR1, TAGAP, NHLRC2,
PP14571, LOC100130275, PSG6, SECISBP2L, MGLL, RASSF8, CDC14A, PPP1R1C, KCNA6, LOC389043, GOLIM4, FAM171B, KAT6B, DOC2A, UBR1, BPTF, LRBA, CYP2B6, BCL2, TTLL4, CRLF1, OR10D1P, B4GALNT2, SLC24A2, TAFA5,
USP40, FBLIM1, CCDC178, MYO5A, ATP12A, DEFB4A, ACKR3, RIMBP2, TMEM45B, LOC100190986, PCDH19, PPP6R2, PRELID3B, PCSK6, TYR, MGA, LOC400756, MUC1, NPNT, PICALM, DCX, TSHZ3, FIBCD1, HDGFL3, ANOS1,
PJA2, STMN3, CFD, CYBB, MYEOV, MRO, CDH11, SRGAP1, CEP250, GM4937, SLC6A2, GPRC5A, NEBL, CHD6, GLYAT, NRK, EPHA7, HSPB8, IDI2, KLF7, GH1, GATA3, MEIS2, RTN4RL2, PIAS1,
COPS2, LBH, MAU2, NR1D1, NTSR2, GDPD1, HM13, DCAF16, KIRREL1, TMEM68, FZD10-AS1, XTBD1, PTGES, LOC100170939, UTY, ENC1, ZNF618, LOC646482, SOX11, GLYCTK, ZIC2, USP31, COQ7, LOC339524, CRYM,
KALRN, EIF4E, OR51I1, FGFR3, KIAA1549, IRAG1, GNG7, MCPH1, ITPR1, HTR3A, MAFB, DACH1, LOC100505656, TGFB2, LOC220594, FTX, AMIGO2, D130043K22RIK, NRP1, EPHA4, MMP16, MOB3B, TAF1B, MYCN, SH3GL3,
AGAP2-AS1, SMIM1, LXN, KCNC1, ATP6V0A4, CLSTN3, TNR, RABEPK, AASDHPPT, BRAP, MORF4L2-AS1, LAS1L, PLXNA4, CDH2, MLF1, USP46, ZNF148, MCL1, OR7C2, SERTAD4, NMT1, TP63, FAM13A, G6PC1, S100A4,
GREB1L, CEACAM5, SPEN, CPSF6, TTR, VAV2, VGLL4, FBXW7, NAPG, TCAF2, DCUN1D1, CCHCR1, PTPRCAP, ERC1, VEGFC, LOC285401, LINC01138, LINC00641, SAYSD1, LYPD6B, RNF213, TCP11L2, ABTB1, SESTD1, MYO5B,
SLC39A10, GALNT10, STS, RBP1, LRRC36, ITGB3, FAM169BP, ELMO1, TSPAN7, NFE2L2, EGFR, DMWD, KRT1, CORO2A, KLHL12, TRERF1, BHLHE41, SEPTIN3, CHP2, EXOSC2

Gene list: trastuzumab homo sapiens gpl570 gse15043 chdir
Study: GSE15043
